Set: BRD-K32205799
Species: Homo sapiens
Database: Harmonizome dataset LINCS L1000 CMAP Chemical Perturbation Consensus Signatures
Set type: small molecule perturbation
Association: gene-small molecule associations by differential expression of gene following small molecule perturbation
Measurement: gene expression by L1000 assay

Increased expression (262):
PSKH1, NUDT18, NF2, R3HCC1, MTG1, POU2F1, THOC5, COQ4, PIWIL2, COMMD4, MUTYH, DEPDC5, NKIRAS2, CIDEC, FHIP2B, LEP, PICK1, CEP131, CELA2B, BAG1, GAA, IDH3G, CHMP6, TMEM164, TP53I3,
ZNF629, RPL10, HOXD9, CYBC1, GPS1, SFXN3, NUP93, NBR2, PHKG2, ALPI, TRAM2, SGSM2, CHPF2, NOC4L, ACADS, STRADA, TXNRD2, USP19, AMH, VPS72, AMDHD2, HOXC4, JMJD7, GCNT3, CST3,
CBX6, CLCN7, PLIN1, LRCH4, SF3B4, REEP4, SLC61A1, RNFT2, TOE1, NFYC, RPS26, SLC19A1, RMND5B, OPLAH, DENND5B, RANBP3, ATP5MC2, NAA10, LRP8, TNPO2, SNRNP70, INTS9, PLA2G7, LSM6, TRIM32,
ZNF446, AQP7, WDR6, MPST, SLC6A2, SYTL2, PLD1, SLC5A2, NUP188, PGS1, CLMN, TLE6, APEH, ARMH3, TRAPPC14, AAAS, ACP2, CHAF1B, YJU2B, WDR73, SLC25A10, CITED1, CSNK1D, ABHD4, C1orf35,
FAM222B, PNKP, MYO19, ENDOG, BIN3, GTF3C1, CUX1, PIGZ, TUT1, DMRT1, MMP28, PAFAH1B3, RAE1, POLR3C, SMG7, PPRC1, NT5DC2, CIRBP, GALK1, TCOF1, MCM7, SPHK2, ZNF592, C6orf47, G6PC3,
ACOT11, AP1G2, NAGLU, GCAT, PLA2G2D, TMEM94, RAB15, PIK3C2B, ZNF609, IQCE, RRP1, ADIPOQ, ACACA, CCDC57, ABCC5, TJP3, SETDB1, FAM174C, BLTP2, KIR3DL1, GAS2L1, PTDSS2, SMARCC1, RNF186, MECP2,
ABCF3, POMT2, SETD1A, CRACDL, UNC119B, ADPGK, FBXW4P1, SOBP, RPL4, POU2F2, LIMK1, IPO9, CCT8L2, OGFOD2, PPP1R1A, TOP3B, CIB2, HMGXB3, VIL1, SGSH, MPI, ABHD14A, XYLT2, CDK4, TEX264,
TRAPPC9, SMARCD1, NOTCH2NLA, MTCH2, RNF31, PHLDB1, CSK, MATN2, CCL1, CRYBB1, MYO1E, IL13RA1, DHRS11, CS, CLN6, ZBTB48, FAM53B, SLC67A1-AS, SEMA4G, COASY, PCSK1N, PLCH2, ZSCAN2, PDE9A, GPR137,
CELF1, ERI3, CUL9, SCAMP4, GTPBP1, ATP6V0B, PI4KB, CROCC, RPL27A, FDXR, TNK2, HNF1A, AGBL2, OAZ2, ARFGAP2, MYO7B, GPR161, OR51E2, GATD3, SZT2, DGKA, GFER, DENND4B, ANKFY1, COX5A,
HOXC6, SMARCC2, AP5Z1, MCRS1, AP1B1, MAFG, PHLDA3, CTDSP2, RAB36, MBD1, PARD6A, AURKB, OXLD1, NIPSNAP1, DEAF1, CSGALNACT1, HMX1, CADM1, FGFR3, CLK2, MGRN1, FLAD1, CLXN, PNLIPRP2, NT5C,
DCTN1, NUP214, OVOL1, VPS9D1, CENPM, C2orf72, FASTK, TARBP2, LRP1, VPS33B, EIF2B4, RPL13

Decreased expression (194):
TMED7, ACTR3, H2AZ1, SENP6, ZBTB11, MYL12A, UBE2K, PCSK2, GOLGA5, UBE2D3, CYP3A4, HMGB2, ZFR, ENOPH1, CPNE3, BLTP3B, ALCAM, TXNRD1, SYPL1, PAIP1, CYP3A7, OTC, RAB6A, NCKAP1, COL4A1,
RGN, PDLIM3, BRIX1, TAT, ARG1, COPB1, CD46, ANKRD12, UBA2, PDS5A, ZPR1, RND3, MORC3, PLEK2, CHORDC1, SLC38A2, SERPINI1, PIBF1, MYL12B, SCGB1D2, SLCO1B1, CD69, TMED5, LIN7C, ITM2B,
MTRR, MCFD2, PIGK, ADH1A, UBR7, ITGAV, TP53BP2, SCGB2A2, PLPBP, HDAC2, ARF4, PPP2CA, ZBTB10, CDC27, AHR, SERPINB2, CCND2, SMC3, AP1AR, SRD5A1, DNAJA1, AKAP11, FCHSD2, TMEM45A, CEBPB,
ITGB1, LECT2, NSD3, SULT2A1, DDAH1, RB1, PGRMC1, ADAMTS1, ST6GALNAC5, IFITM3, CXCL9, RRN3, KRT23, CHMP3, RAD21, BIRC2, SERINC1, CNR1, SDCBP, F13B, SLC34A1, TOP2A, DDX18, PJA2, TBC1D4,
SPP2, DHX15, UTP18, ACTR2, N4BP1, YTHDF3, RSL1D1, MBL2, ABCB4, YRDC, BAAT, POLR2C, CDR2, ANXA6, SAMSN1, VAPA, ACTC1, ADGRA2, COL6A3, CXCL13, SERPINA7, PTPN11, TOR1AIP1, AKR1C4, DNAJB14,
ATF2, TWF1, PCDH17, PFDN2, ACYP1, HGF, PTPN12, TTN, KDELR2, TMEM248, PPIP5K2, GBP1, CDH13, SELL, CTNNAL1, STAM, PAK2, CCL20, HADHB, HSD17B6, ABCB11, PRSS8, CDH11, FNBP1, PICALM,
ATF6, PAPOLA, ARCN1, HLA-F-AS1, HSP90B1, NDUFA5, AIMP1, CYP2J2, SLC10A1, TRMT11, NRG1, C8B, APOBEC3B, EIF4H, AGO3, FGF14, GRM5, TRA2B, SLC17A1, ATG10, PANX1, ARL6IP1, UTP20, PSMC2, NUDT15,
DUSP6, APCS, DNTTIP2, BTBD8, ZNF250, AHCTF1, CD5L, CENPE, SOWAHC, ZFAND5, DSP, ATP13A3, BAZ1A, CXCL10, DNAJC9, RAP1A, TOM1L1, KCTD12, IL1RAP
